MAZ
Homo sapiens, Harmonizome dataset CM4AI KOLF21J CRISPRi Gene Perturbation Atlas

MYC-associated zinc finger protein (purine-binding transcription factor).  (NCBI Entrez Gene Database, 4150)

Set type: gene perturbation
Association: gene-gene perturbation associations by differential expression of gene A following perturbation of gene B
Measurement: gene expression by RNA-seq

Increased expression (215):
GPR75, DAPP1, UCP3, KCNJ1, PAX3, PAX7, LYVE1, ESX1, GFAP, UCN2, SKOR1, PDZD9, HMGCLL1, ZACN, MYO7B, SLC26A1, DUXB, IL22RA1, PPBP, HES3, MYBPC3, ASPA, GPR26, PTGS2, SULT6B1,
RNF133, CRYAA, OIT3, PRR29, CLCF1, PCDHGA11, DHRS9, DLL4, TCP11, PECAM1, LYZL6, TRIM77, RFPL2, CYP4F12, OR1L8, LRRC10B, UMODL1, F2, NPR3, GPR6, OR56B2, GBP4, C3AR1, ZAR1, OPRM1,
STMN4, OTOR, PDC, TMPRSS6, PROX2, ARX, GUCY1A1, C3orf85, SPEGNB, STRIT1, CSP2, MINDY4B, SEPTIN12, NFILZ, ACOD1, DNAI7, TRIM31, GRAP, VSX2, MAGEB3, CLDN2, C4orf17, TMEM95, ATP13A4, OR2A5,
FAM3D, SLC22A11, FCGR2B, NR1I3, GPR37L1, MAGIX, F5, CCDC42, FASLG, PABPC1L2B, TAS1R1, CFAP45, AWAT1, ACR, CPA2, KCNA6, ZNF703, RUSC2, HTR1B, SIGLEC16, B4GALNT1, KCNK7, TMEM132E, NR5A1, PENK,
PCDHGB2, HGFAC, TBPL2, CIDEA, GP2, SLC4A1, HKDC1, NPBWR1, PCDHGA4, SULT2A1, PCDHGA7, ISL2, UGT2B15, COL6A5, AQP8, C8G, LY96, FATE1, SYNE3, CLDN34, PSG3, GPR50, RGS8, GRAP2, GJB3,
CCDC166, C10orf105, BPIFC, WNT6, EOMES, EVI2A, GJC2, AOC1, DMRTB1, ITGAL, CACNG3, ANKRD33, FAM177B, PCDHAC2, EFCAB12, HMGB4, ALOX15B, MC5R, CFAP126, ERP27, NUTM2D, WDR11, CARNS1, LST1, GH2,
CLCA4, PRAP1, PIK3R6, RSPH9, PLCXD3, PRX, WNK4, MAP3K4, GABRR3, ZNF511, C3, SLC39A7, FAM91A1, SGCB, FKBP10, DPYSL4, FDX2, PPT1, SUV39H2, NUMBL, SMAD2, MSANTD1, GABRA2, GPRC5A, BHLHE40,
CFP, RND2, BGN, DBR1, OVGP1, BTNL2, RNF25, ZNF574, CFAP68, APAF1, TEX19, RTN4RL1, SYT15B, LY6K, ZNF444, FBN2, B9D1, BRD3, PPM1N, POC1B-DUSP6, PDCD10, SEPHS2, MRTFA, TTC1, CHRNB2,
NDUFB11, AZI2, NMNAT1, LCMT2, SPICE1, C1orf74, KCNH5, MAST3, SIDT2, FGD3, PWWP2A, ANKRD65, SLC17A5, IZUMO1, COL4A4

Decreased expression (90):
- PYGM (glycogen phosphorylase, muscle associated)
- WDR55 (WD repeat domain 55)
- CST6 (cystatin E/M)
- KCNJ12 (potassium inwardly rectifying channel subfamily J member 12)
- TANGO2 (transport and golgi organization 2 homolog)
- PIWIL3 (piwi like RNA-mediated gene silencing 3)
- CYS1 (cystin 1)
- TUBA3D (tubulin alpha 3d)
- APOBEC3H (apolipoprotein B mRNA editing enzyme catalytic subunit 3H)
- CXCR2 (C-X-C motif chemokine receptor 2)
- OVCH1 (ovochymase 1)
- PRRT1 (proline rich transmembrane protein 1)
- ACOT12 (acyl-CoA thioesterase 12)
- SLC6A4 (solute carrier family 6 member 4)
- KCNMB1 (potassium calcium-activated channel subfamily M regulatory beta subunit 1)
- MAGEA4 (MAGE family member A4)
- HORMAD2 (HORMA domain containing 2)
- OSGIN1 (oxidative stress induced growth inhibitor 1)
- ZNF492 (zinc finger protein 492)
- C1QL2 (complement C1q like 2)
- EPHA10 (EPH receptor A10)
- AHSG (alpha 2-HS glycoprotein)
- ERAS (ES cell expressed Ras)
- C6orf58 (chromosome 6 open reading frame 58)
- GRIN3B (glutamate ionotropic receptor NMDA type subunit 3B)
- CFAP47 (cilia and flagella associated protein 47)
- PTCHD4 (patched domain containing 4)
- GALNS (galactosamine (N-acetyl)-6-sulfatase)
- HSD17B8 (hydroxysteroid 17-beta dehydrogenase 8)
- TMEM18 (transmembrane protein 18)
- PNKD (PNKD metallo-beta-lactamase domain containing)
- CEP95 (centrosomal protein 95)
- CTBP1 (C-terminal binding protein 1)
- UTP25 (UTP25 small subunit processome component)
- SOCS7 (suppressor of cytokine signaling 7)
- PSMB1 (proteasome 20S subunit beta 1)
- RMDN3 (regulator of microtubule dynamics 3)
- TNIP1 (TNFAIP3 interacting protein 1)
- PTOV1 (PTOV1 extended AT-hook containing adaptor protein)
- TUSC3 (tumor suppressor candidate 3)
- TRO (trophinin)
- PSMC4 (proteasome 26S subunit, ATPase 4)
- PCDHB15 (protocadherin beta 15)
- CSGALNACT1 (chondroitin sulfate N-acetylgalactosaminyltransferase 1)
- TMEM139 (transmembrane protein 139)
- UTP4 (UTP4 small subunit processome component)
- PRPH2 (peripherin 2)
- CNR2 (cannabinoid receptor 2)
- CCDC159 (coiled-coil domain containing 159)
- ZNF880 (zinc finger protein 880)
- SEMA3G (semaphorin 3G)
- CD177 (CD177 molecule)
- DMAC1 (distal membrane arm assembly component 1)
- FOXN2 (forkhead box N2)
- BTD (biotinidase)
- NF2 (NF2, moesin-ezrin-radixin like (MERLIN) tumor suppressor)
- FYN (FYN proto-oncogene, Src family tyrosine kinase)
- CENPB (centromere protein B)
- LRRC9 (leucine rich repeat containing 9)
- MBOAT1 (membrane bound glycerophospholipid O-acyltransferase 1)
- ZFC3H1 (zinc finger C3H1-type containing)
- ZNF816 (zinc finger protein 816)
- KCTD9 (potassium channel tetramerization domain containing 9)
- TOR3A (torsin family 3 member A)
- DUS2 (dihydrouridine synthase 2)
- CTDP1 (CTD phosphatase 1)
- KCTD20 (potassium channel tetramerization domain containing 20)
- SCYL3 (SCY1 like pseudokinase 3)
- SLC2A9 (solute carrier family 2 member 9)
- MATK (megakaryocyte-associated tyrosine kinase)
- TTC31 (tetratricopeptide repeat domain 31)
- RPS6KA3 (ribosomal protein S6 kinase A3)
- CLEC4C (C-type lectin domain family 4 member C)
- ERCC5 (ERCC excision repair 5, endonuclease)
- CNGB3 (cyclic nucleotide gated channel subunit beta 3)
- ANKRD31 (ankyrin repeat domain 31)
- RTP1 (receptor transporter protein 1)
- ACTL8 (actin like 8)
- SMAD6 (SMAD family member 6)
- RBP2 (retinol binding protein 2)
- IRX3 (iroquois homeobox 3)
- AK7 (adenylate kinase 7)
- TRPV1 (transient receptor potential cation channel subfamily V member 1)
- OSGIN2 (oxidative stress induced growth inhibitor family member 2)
- TMEM63A (transmembrane protein 63A)
- NME6 (NME/NM23 nucleoside diphosphate kinase 6)
- CANT1 (calcium activated nucleotidase 1)
- FAM76A (family with sequence similarity 76 member A)
- ZNF564 (zinc finger protein 564)
- MKRN2OS (MKRN2 opposite strand)
